Gene list: ML264_COLO 205
Species: Homo sapiens
Database: Harmonizome dataset Tahoe Therapeutics Tahoe 100M Perturbation Atlas
Description: ML264 perturbation in COLO 205 cell line (Tahoe Therapeutics)
Set type: drug perturbation
Association: gene-drug perturbation associations by differential expression of gene following drug perturbation
Measurement: gene expression by RNA-seq

Increased expression (100):
- TPT1 (tumor protein, translationally-controlled 1)
- HSP90B1 (heat shock protein 90 beta family member 1)
- HSPA5 (heat shock protein family A (Hsp70) member 5)
- LMO7 (LIM domain 7)
- PABPC1 (poly(A) binding protein cytoplasmic 1)
- INTS6 (integrator complex subunit 6)
- AKAP13 (A-kinase anchoring protein 13)
- SMAD3 (SMAD family member 3)
- DSCAM (DS cell adhesion molecule)
- DNAJC3 (DnaJ heat shock protein family (Hsp40) member C3)
- SPTBN1 (spectrin beta, non-erythrocytic 1)
- GAPDH (glyceraldehyde-3-phosphate dehydrogenase)
- ENO1 (enolase 1)
- HNRNPA2B1 (heterogeneous nuclear ribonucleoprotein A2/B1)
- ASPH (aspartate beta-hydroxylase)
- ZNF292 (zinc finger protein 292)
- RPS8 (ribosomal protein S8)
- CANX (calnexin)
- B2M (beta-2-microglobulin)
- GOLGA4 (golgin A4)
- MBNL2 (muscleblind like splicing regulator 2)
- EFNB2 (ephrin B2)
- LCN2 (lipocalin 2)
- HKDC1 (hexokinase domain containing 1)
- CALR (calreticulin)
- SPAG9 (sperm associated antigen 9)
- MGAT5 (alpha-1,6-mannosylglycoprotein 6-beta-N-acetylglucosaminyltransferase)
- ZSWIM6 (zinc finger SWIM-type containing 6)
- RPS6 (ribosomal protein S6)
- ERO1A (endoplasmic reticulum oxidoreductase 1 alpha)
- FNIP1 (folliculin interacting protein 1)
- GOLGB1 (golgin B1)
- AHI1 (Abelson helper integration site 1)
- RPL12 (ribosomal protein L12)
- FNDC3B (fibronectin type III domain containing 3B)
- GULP1 (GULP PTB domain containing engulfment adaptor 1)
- TRIM2 (tripartite motif containing 2)
- HSP90AA1 (heat shock protein 90 alpha family class A member 1)
- ERN1 (endoplasmic reticulum to nucleus signaling 1)
- LRCH1 (leucine rich repeats and calponin homology domain containing 1)
- ATP1B1 (ATPase Na+/K+ transporting subunit beta 1)
- RPL35A (ribosomal protein L35a)
- P4HA1 (prolyl 4-hydroxylase subunit alpha 1)
- B4GALT5 (beta-1,4-galactosyltransferase 5)
- PPP1R15A (protein phosphatase 1 regulatory subunit 15A)
- RAB1A (RAB1A, member RAS oncogene family)
- P4HB (prolyl 4-hydroxylase subunit beta)
- PACSIN2 (protein kinase C and casein kinase substrate in neurons 2)
- ANKHD1 (ankyrin repeat and KH domain containing 1)
- RAB7A (RAB7A, member RAS oncogene family)
- SEC31A (SEC31 homolog A, COPII component)
- GCLC (glutamate-cysteine ligase catalytic subunit)
- EIF1 (eukaryotic translation initiation factor 1)
- ATXN1 (ataxin 1)
- SIK3 (SIK family kinase 3)
- HSP90AB1 (heat shock protein 90 alpha family class B member 1)
- PRRC2C (proline rich coiled-coil 2C)
- HUWE1 (HECT, UBA and WWE domain containing E3 ubiquitin protein ligase 1)
- SON (SON DNA and RNA binding protein)
- MYO1E (myosin IE)
- ITGA2 (integrin subunit alpha 2)
- PDIA3 (protein disulfide isomerase family A member 3)
- LDHA (lactate dehydrogenase A)
- RFFL (ring finger and FYVE like domain containing E3 ubiquitin protein ligase)
- UFM1 (ubiquitin fold modifier 1)
- ANXA1 (annexin A1)
- TTC3 (tetratricopeptide repeat domain 3)
- SLC2A1 (solute carrier family 2 member 1)
- BNIP3L (BCL2 interacting protein 3 like)
- RPL26 (ribosomal protein L26)
- UBC (ubiquitin C)
- EEF2 (eukaryotic translation elongation factor 2)
- RPL23 (ribosomal protein L23)
- SEPTIN9 (septin 9)
- MACC1 (MET transcriptional regulator MACC1)
- BCLAF1 (BCL2 associated transcription factor 1)
- MORF4L2 (mortality factor 4 like 2)
- RPS3 (ribosomal protein S3)
- TMEM65 (transmembrane protein 65)
- HSPA9 (heat shock protein family A (Hsp70) member 9)
- SUCO (SUN domain containing ossification factor)
- TMED2 (transmembrane p24 trafficking protein 2)
- GBE1 (1,4-alpha-glucan branching enzyme 1)
- EREG (epiregulin)
- PDIA4 (protein disulfide isomerase family A member 4)
- AHNAK (AHNAK nucleoprotein)
- FTL (ferritin light chain)
- SLK (STE20 like kinase)
- LRRFIP1 (LRR binding FLII interacting protein 1)
- DCBLD2 (discoidin, CUB and LCCL domain containing 2)
- FHIP1A (FHF complex subunit HOOK interacting protein 1A)
- UBE2H (ubiquitin conjugating enzyme E2 H)
- RPL7 (ribosomal protein L7)
- TM9SF2 (transmembrane 9 superfamily member 2)
- DUSP10 (dual specificity phosphatase 10)
- KMT2C (lysine methyltransferase 2C)
- RPL19 (ribosomal protein L19)
- ANXA2 (annexin A2)
- CALU (calumenin)
- TMED9 (transmembrane p24 trafficking protein 9)

Decreased expression (100):
EPSTI1, ZMYND8, STAT1, PARP14, LYZ, RIGI, STS, MX1, IFIT3, RNF213, RABGAP1L, NPSR1, SP100, PLSCR1, ITGA6, IFIT2, SSH2, PLA2G2A, SYNE2, ABCA1, TSHZ2, MX2, EGR1, SLC12A2, ARHGAP26,
CHST11, XAF1, MAML2, STAT3, PARP4, PHF3, C6orf132, RSAD2, NCOA7, DDX60L, MUC13, TRIO, DDX60, ATP10B, SNTB1, PMP22, GMDS, MUC20, PRKCA, TMEM62, TNFSF10, BICRAL, IFIH1, ZNFX1, NKD1,
PRSS3, OASL, MECOM, IGF1R, LAP3, DGKH, PRKCE, TC2N, ITGA1, BMPR2, PNPT1, EIF2AK2, TNS4, SAMD9, CD2AP, NR6A1, SAMD12, NT5C2, IGFBP3, ATP11A, PTGR1, SAMHD1, PCED1B, TFRC, ANXA4,
PARP9, CBFA2T2, NCKAP5, JUP, CCND3, ITGB4, USP18, USP54, EPB41L1, OAS1, MAP2K6, IFI16, CMPK1, GCC2, ELF3, FARP1, DDX17, NAALADL2, ABCC3, APOL1, SPATS2L, SLC38A1, NECTIN2, LLGL2, CDC42SE2
